Gene list: Inhibitor Bi 894999 Plk GSE103068 1
Species: Homo sapiens
Database: Enrichr library RNAseq Automatic GEO Signatures Human
Study: GSE103068
Set type: genes differentially expressed between conditions of a GEO RNA-seq study

Up-regulated or higher (250):
ABCC4, ABRAXAS2, ADNP2, AFF3, AHCTF1, AL109923.1, AMD1, ANAPC1, ANKHD1, ANKRD27, ANKRD36C, AP000769.1, ARHGAP15, ARMCX4, ARPC4-TTLL3, ARSD, ATAD1, ATP2B1, ATP8B4, AURKA, B3GNT2, BACH1, BAZ1A, BCL2, BMS1,
BMS1P2, BMS1P4, BTBD10, BTBD9, BUB1, BUB1B, C5, CAMSAP1, CAPRIN1, CCDC146, CCNB1, CDC42SE2, CDC50A, CDK5RAP2, CEP128, CERS6, CHAMP1, CHCHD4, CHSY1, CLINT1, CNOT4, CPQ, CUL9, CWC22, CXCR4,
DAG1, DDIAS, DDX1, DDX21, DMXL2, DNTTIP2, DOCK10, DOCK2, DUSP1, EGR1, EHBP1, EIF2A, EIF4G2, EIF4G3, ERI1, ERLIN1, ESF1, EXOC2, FAF2, FAM120B, FAM53C, FBXO33, FBXO38, FBXW11, FLNB,
FOSB, FOXP2, FXR1, GIMAP8, GLB1, GNL2, GOLGA4, GOLIM4, GPBP1, GTF2B, HACL1, HIPK2, HK2, HSPA8, HTT, ING3, INTS12, IRF8, ITGA6, ITPR1, KATNIP, KDM3B, KDM4C, KIDINS220, KIF20B,
KIF2C, KIF4A, KRCC1, LARP7, LDHAP2, LEO1, LIN9, LRGUK, MARCHF7, MAST2, MFN2, MGAT2, MIA2, MIS18BP1, MNAT1, MTM1, NAA15, NBN, NCAPH, NDUFAF4, NFE2L2, NGDN, NIPBL, NOMO1, NOP58,
NOTCH2, NOTCH2NLA, NUP107, NUP35, NUP42, NUP98, OBI1, PAAF1, PAFAH1B1, PARP4, PCCA, PCM1, PDXDC2P, PIK3R1, PIWIL4, PLCG2, PLK4, PNRC2, POLR1F, PPIP5K1, PPP4R2, PPP6R3, PPWD1, PRC1, PRMT3,
PRPF18, PRPSAP2, PRRG1, PSME4, PUS7, RABGAP1, RABGAP1L, RANBP2, RAPGEF1, RBM12, RFTN1, RFX8, RLF, RNF111, RNF4, RPL17-C18orf32, RPL31, RPL36A, RPS27, SCAF8, SCAPER, SCLT1, SDAD1, SEC23IP, SEC31A,
SEL1L, SGO2, SLC23A2, SLC30A9, SLC36A1, SLC39A11, SLC39A14, SLMAP, SMG1P1, SMG1P2, SMG1P3, SMG1P6, SMG6, SNX14, SNX6, SON, SPAG5, SPDYE12, SPG7, SPTLC1, SRPK2, STAU2, SUPT6H, TAF2, TASOR2,
TATDN1, TCF12, TENT4B, TEX2, TFB2M, TM9SF4, TMEM131, TMEM39A, TPP2, TRAPPC10, TRAPPC11, TRIP12, TSG101, TTC28, TUT4, TYW1, TYW1B, TYW3, UBE3C, UCHL5, USP47, USP7, UTP14A, UTP4, UTP6,
UVRAG, VPS13B, VPS13D, VPS26A, VRK1, VRK3, WAC, WAPL, WDR43, WDR45B, WDR49, WDR75, XRN2, ZC3H7A, ZEB2, ZFP36, ZHX1, ZMYM2, ZNF146, ZNF189, ZNF267, ZNF350, ZNF644, ZUP1, ZZZ3

Down-regulated or lower (250):
FAM27E3, DERL3, AHR, BLOC1S3, E2F2, PELI3, ANKRD9, DDTL, ZNF692, EID2B, DNAJC9, SLFN11, SLC16A13, HSH2D, CTDSP1, TMEM222, APBA3, TINCR, PNKD, CYP4V2, HLX, CCDC186, ALDH1B1, TYSND1, BMF,
RAB20, ZNF169, SKP2, SLC22A23, ZFTRAF1, BLOC1S4, MSTO2P, LEAP2, MFSD2A, AMH, ATAT1, NR2C2AP, HLA-DOB, HCG27, YJEFN3, VAMP1, BMP8B, WASHC2EP, FRAT1, UBQLN2, FBXO46, C8orf58, RBL1, CCNE1, C11orf68,
C2orf68, RELL2, PAQR4, IRF1, DMC1, VAMP2, PSRC1, RP11-12A20.6, CCDC142, SPON2, GNG3, ARTN, CDHR3, ZNF738, CTDNEP1, RFC2, MCM4, ING1, TBC1D3I, C2orf81, TGIF2, DYNLT2, FAM110A, OGFOD2, TMEM42,
DXO, MEIS1, SHH, JUND, ZNF324, CHAF1B, TMEM203, PPP1R3E, PLCG1, PIF1, DUX4L50, PLPP5, CLCN2, CBX8, RUSC1, TMEM121B, EPOR, DSN1, SETD1B, AP4M1, CIDEB, ZACN, TBC1D10B, EHD2, ANXA2R,
OVGP1, CCT6A3P, FSD2, CBX2, ZNF672, PCP2, FMC1, GINS2, EPB41L4A, MXD4, SDR39U1, TGFB3, RHOG, TIGD1, ZNF775, LPCAT4, FKBPL, CHST2, WSB2, POLR2J4, APEX2, RAB8A, NAA80, CCDC183, APOBR,
PRORSD1P, CDK20, ZNF580, PIP4P1, TBC1D17, TMEM79, KLF6, MEIS2, SRRM5, FAM219A, C15orf62, ADIRF, SLC39A3, JRK, DMAP1, DNAAF3, PANK2, WASH6P, WEE1, KRT8P12, MAGEF1, RASA4, IFRD1, FZR1, FIZ1,
MAPK8IP1, ZNF296, BCL11A, ATXN7L3B, EID2, TSEN34, USF1, SF3B3, PRKAB2, C11orf71, FGF11, UHRF1, PLCXD1, RP11-795F19.5, TBX3, SRM, TMT1B, H1-2, PAFAH1B3, SCO2, IGF2BP1, HOXA9, TAPBP, E2F1, SALL4,
PRMT2IP, ZNF594, APBB3, POLD3, CDKN2C, ABHD14B, KHDC4, MCM3, H2AX, UNG, DOC2GP, F8A3, FFAR4, MATN1, CCNF, KHK, MLKL, FLOT2, DYNC2I2, FAM180B, GMPPB, SPRYD4, CLDND2, TREX1, HPDL,
LZTS2, C6orf136, HCN3, NFKBID, SNRPA, C15orf40, IRF2, DLX4, FZD1, FOXD2, DBP, LGALS12, TUBGCP4, CACNB3, PPFIA3, HSD17B1, MS4A2, CDK2, CROCC, ZNF337, AC006033.22, DCAF4L1, PTPRU, C22orf46P, MARCHF9,
LILRA2, SLC68A1, L3MBTL3, FAM222A, PLEKHG2, AC245100.1, SCRN2, ZNF579, CBX3P2, DALRD3, SHOX2, SOX4, LRIT3, ZNF646, MCAT, EPM2AIP1, CDK4, ASIC1, ZCCHC3, ZNF688, TICRR, NTNG2, RAPH1, TMEM102, DYRK1B
